Organism: Homo sapiens
Source: Harmonizome dataset CMAP Signatures of Differentially Expressed Genes for Small Molecules
Set type: small molecule perturbation
Association: gene-small molecule associations by differential expression of gene following small molecule perturbation
Measurement: gene expression by microarray

Increased expression (99):
- ABL2 (ABL proto-oncogene 2, non-receptor tyrosine kinase)
- ADAMTS1 (ADAM metallopeptidase with thrombospondin type 1 motif 1)
- ADM (adrenomedullin)
- AHI1 (Abelson helper integration site 1)
- AKR1B1 (aldo-keto reductase family 1 member B)
- ARC (activity regulated cytoskeleton associated protein)
- ARG2 (arginase 2)
- ATF3 (activating transcription factor 3)
- BAIAP2 (BAR/IMD domain containing adaptor protein 2)
- BAMBI (BMP and activin membrane bound inhibitor)
- BRD2 (bromodomain containing 2)
- BTG2 (BTG anti-proliferation factor 2)
- CBX4 (chromobox 4)
- CCNE1 (cyclin E1)
- CDKN1A (cyclin dependent kinase inhibitor 1A)
- CDKN1C (cyclin dependent kinase inhibitor 1C)
- CEACAM5 (CEA cell adhesion molecule 5)
- CEMIP2 (cell migration inducing hyaluronidase 2)
- COL8A1 (collagen type VIII alpha 1 chain)
- CREM (cAMP responsive element modulator)
- CSRP2 (cysteine and glycine rich protein 2)
- CXCL3 (C-X-C motif chemokine ligand 3)
- CXCR4 (C-X-C motif chemokine receptor 4)
- CYLD (CYLD lysine 63 deubiquitinase)
- DDIT3 (DNA damage inducible transcript 3)
- DNAJB1 (DnaJ heat shock protein family (Hsp40) member B1)
- DNAJB4 (DnaJ heat shock protein family (Hsp40) member B4)
- DNAJB9 (DnaJ heat shock protein family (Hsp40) member B9)
- DUSP1 (dual specificity phosphatase 1)
- EFNB2 (ephrin B2)
- EGR1 (early growth response 1)
- FAM53C (family with sequence similarity 53 member C)
- FGF18 (fibroblast growth factor 18)
- FGFR2 (fibroblast growth factor receptor 2)
- FOS (Fos proto-oncogene, AP-1 transcription factor subunit)
- FOSB (FosB proto-oncogene, AP-1 transcription factor subunit)
- FUT4 (fucosyltransferase 4)
- FZD7 (frizzled class receptor 7)
- GADD45B (growth arrest and DNA damage inducible beta)
- GEM (GTP binding protein overexpressed in skeletal muscle)
- GFI1 (growth factor independent 1 transcriptional repressor)
- GFPT2 (glutamine--fructose-6-phosphate transaminase 2)
- GLS (glutaminase)
- GNRH1 (gonadotropin releasing hormone 1)
- HBEGF (heparin binding EGF like growth factor)
- HERPUD1 (homocysteine inducible ER protein with ubiquitin like domain 1)
- HMOX1 (heme oxygenase 1)
- HSPA1L (heat shock protein family A (Hsp70) member 1 like)
- HSPA2 (heat shock protein family A (Hsp70) member 2)
- HSPA6 (heat shock protein family A (Hsp70) member 6)
- HSPH1 (heat shock protein family H (Hsp110) member 1)
- IRS2 (insulin receptor substrate 2)
- JMJD6 (jumonji domain containing 6, arginine demethylase and lysine hydroxylase)
- KLF4 (KLF transcription factor 4)
- KLHL21 (kelch like family member 21)
- KLHL24 (kelch like family member 24)
- LINC00597 (long independently transcribed non-coding RNA 597)
- LOC157562
- LRP2BP (LRP2 binding protein)
- MAFF (MAF bZIP transcription factor F)
- MERTK (MER proto-oncogene, tyrosine kinase)
- MICAL2 (microtubule associated monooxygenase, calponin and LIM domain containing 2)
- MIR22HG (MIR22 host gene)
- MTRF1 (mitochondrial translation release factor 1)
- N4BP2L2 (NEDD4 binding protein 2 like 2)
- NAV3 (neuron navigator 3)
- NXF1 (nuclear RNA export factor 1)
- OSER1 (oxidative stress responsive serine rich 1)
- PCF11 (PCF11 cleavage and polyadenylation factor subunit)
- PFKFB3 (6-phosphofructo-2-kinase/fructose-2,6-biphosphatase 3)
- PLEK (pleckstrin)
- PLEKHO2 (pleckstrin homology domain containing O2)
- PMAIP1 (phorbol-12-myristate-13-acetate-induced protein 1)
- PPP1R15A (protein phosphatase 1 regulatory subunit 15A)
- PRDM2 (PR/SET domain 2)
- PTGER3 (prostaglandin E receptor 3)
- RAI2 (retinoic acid induced 2)
- RAPSN (receptor associated protein of the synapse)
- RASAL2 (RAS protein activator like 2)
- RASSF1 (Ras association domain family member 1)
- RGCC (regulator of cell cycle)
- RHOB (ras homolog family member B)
- RND1 (Rho family GTPase 1)
- RNF103 (ring finger protein 103)
- SERPINI1 (serpin family I member 1)
- SETD4 (SET domain containing 4)
- SLC30A1 (solute carrier family 30 member 1)
- SLC7A11 (solute carrier family 7 member 11)
- SORBS1 (sorbin and SH3 domain containing 1)
- TBC1D8B (TBC1 domain family member 8B)
- TENT5A (terminal nucleotidyltransferase 5A)
- TENT5C (terminal nucleotidyltransferase 5C)
- TESPA1 (thymocyte expressed, positive selection associated 1)
- TNFSF9 (TNF superfamily member 9)
- TRIM26 (tripartite motif containing 26)
- ZBTB43 (zinc finger and BTB domain containing 43)
- ZFP36 (ZFP36 zinc finger CCCH-type)
- ZNF137P (zinc finger protein 137, pseudogene)
- ZNF235 (zinc finger protein 235)

Decreased expression (100):
ASB7, TRIM25, IFIT2, RIPK4, MRTFB, MGC12488, SALL2, ZNF652, HOXA5, PPARG, TGFBRAP1, HOXA10, IFI6, ZNF552, CSRNP3, TMEM177, IFIT1, GSPT2, SIX1, H1-3, PALMD, PAX6, PAK6, POLR1B, BCOR,
BHLHE40, BHLHE41, GPR137B, MEIS1, ZFHX4, STK16, ZNF85, GRAMD1B, RIN2, ZNF215, ZKSCAN4, ZNF273, MOCS3, SHROOM2, CCNJ, PSKH1, GRHL2, GUCY1A1, PRR3, THRAP3, ZNF33B, ATP7B, GINS4, FAM169A, IER3,
PGAP1, HELLS, GBX2, SETD6, CINP, IMPACT, CXCL1, CWF19L1, CPEB1, RAB20, DBR1, SCAF8, MAGEF1, MNX1, PTPN3, LPAR6, DUSP4, KCNMB3, SPRY1, LMNB1, NDP, PCTP, HOXA9, GLCE, DENND2B,
TRIM32, ZNF443, NR2F2, FJX1, FADD, HMGA2, NAP1L3, PLEKHA2, HOXC6, OR7E47P, MAST3, NKRF, PROS1, IFNAR1, PHLDA1, MTA2, E2F8, LIF, ASTE1, NFIX, TGFB3, NHLRC2, TMEM168, ANKFY1, IRS1

Gene set: parthenolide-5105
